Organism: Mus musculus
Source: Enrichr library Gene Perturbations from GEO
Set type: genes differentially expressed after knockdown, knockout, mutation or overexpression of the named gene
Resource: http://www.ncbi.nlm.nih.gov/geo/

Up-regulated or higher (325):
Cyp2e1, Eno1b, Pgk1, Ankrd1, Gpc1, Pnp, Tppp3, Efhd2, Fkbp9, Dpt, Fkbp3, Atp5f1b, Ddx17, Igkv6-23, Ndufa11, Ptges3, Parm1, Ppp1r3c, LOC630855, Rplp1, Rbpms2, Rps8, Hspa1b, Rtl8a, Ttll1,
Sumo2, GM19420, Myadm, Prdx3, Cd9, Rpl39, Ptgds, H2-K1, Gpi1, Arf1, Mybphl, Gstp1, Vim, Etfa, Aco2, Unc45b, Gm6788, Aldh1b1, Rpl27a, Naca, Apobec2, Manf, Plagl1, Gpx1, Lgals3,
Nudt3, Rps23, Rpl22, Trmt112, Serpine2, Islr, Ppargc1a, Idh3a, S100a1, Oat, Vdac3, Clybl, Rpl6, Klf15, Hspa8, Prnp, Rps20, Ehd4, Clic4, Sox18, Corin, Klf2, Nptn, Dstn, Ndufv1,
Atp5mk, Iscu, Rps25, Pmp22, Cfd, Gm5526, Rab5if, Gbp10, Timp2, Sar1a, Hipk3, Gm10268, Ctnnb1, Pygb, Ier3, 2310061I04Rik, Kcna5, Crip1, Mtus2, Mrpl39, Ltbp4, Csrp2, Ces1d, Cst3, Scgb1a1,
Cish, Ahnak, Gm13430, Fth1, Myom2, Ifi205, Dcn, Fasn, Adipoq, 1200015M12Rik, Col3a1, Nedd4, Atp5pf, App, Myl9, Serping1, Myl6, Sparcl1, Sorbs1, GM19558, H2-Eb1, Myh7, Tsc22d3, Ttn, Ppp1r1b,
Upk3b, Calm2, Ctnna1, Rgs2, Mt1, Ero1a, Cd74, Apoe, Rhoj, Rgs5, Cav1, Phyh, Tuba1b, Fstl1, Rpl34, Pkig, Sult1a1, Scd1, Ubb-ps, Aldoa, Perp, Smpx, Fau, Ppia, Pcolce,
E430024C06RIK, Gm12481, Ccn3, Mgp, Igfbp5, Rilpl1, Pabpc4, Mmp2, Rabac1, Rpl7a, Rpl3, Fh1, Nckap1, Morf4l2, Selenbp1, H2-Aa, Eef1a1, H19, Rpl17-ps10, Hsp90ab1, Pink1, Hbb-b1, S100a11, E330017L17Rik, Xbp1,
Rps6-ps4, Idh2, Appl2, Hnrnpu, Ftl1, Hspb1, Dkk3, Txlnb, Capza2, Sln, Gpx3, Anxa2, Sqstm1, Ndrg4, Col6a3, Ly6c1, Ca3, Zbtb16, Myh6, Bnip3, C3, Rpl7, Myl7, Eif1, Syde2,
Got1, Morf4l1, Adcy6, Olfml2b, Hsp90b1, Bpifa1, Snx3, Frmd5, Rpl36, Yipf7, Prkar1a, Acta2, Rps21, Rps16-ps2, Mylk3, Cryab, Nexn, Chchd10, Tnnt2, Ywhah, Lum, Asb11, Eef2, Rhobtb1, Nudt4,
Tmem70, Timp3, Gsn, Dynll1, Cabcoco1, Gas1, Serpinh1, Rps26, G0s2, Gm5805, Tagln, Pdk2, Tom1, Pgm5, Nppb, Pgam1, Rps24, Anxa5, Bgn, Micos10, Ppif, Rnase4, Hsp90aa1, Slc43a3, Ift81,
Morf4l1-ps1, Rps3a1, Sgk1, Fam81a, Cd81, Tnni3, Tgm2, Ppp2ca, Myl1, Igfbp4, Ddit4, Atp1b1, Ano10, Rpl37a, Rpl31-ps17, Ccn2, Noct, Amd1, Stard10, Cs, Ndufa9, Ptma, BC094435, Nppa, Rab2a,
Rpl5, Picalm, Dnaja4, P4hb, Sar1b, Rheb, Ccni, Pkd2, Mfn2, H3f5, Hspa5, 2310022B05Rik, Rpl10, Dnaja1, Lyz2, Rpl17-ps9, Ntn1, Rpl8, Myl4, Psma2, Mdh1, Rapgef2, Tuba1a, Hk1, Rps14,
Csde1, Ugp2, LHFP, Dnajb4, Hint1, Ldhb, Rpl18a, Calr, Actg1, Sptbn1, B2m, Eif4a2, Sec31a, Mfap5, 3930401B19Rik, Ndufb4c, Slc38a2, 1200016E24RIK, LOC100048552, Rps4x, Capzb, Sugt1, Aqp1, Dennd5a, Rpl21

Down-regulated or lower (275):
Abcd3, Acaa2, Acad11, Acadvl, Ackr3, Acot13, Acsl1, Acta1, Actc1, Adprhl1, Agpat2, Agtr1a, Akr1b1, Alas1, Amotl2, Ank, Ankrd23, Aplnr, Art1, Art3, Asb2, Atp1a2, Atp5f1d, Atp5f1e, Atp5mc1,
Atp5mc3, Atp5pd, Bsg, C1qbp, Ca14, Casq2, Ccng1, Cep20, Chchd2, Cisd3, Ckm, Ckmt2, Clu, Cmbl, Col4a1, Col4a2, Comt, Coq5, Coq7, Cox17, Cox4i1, Cox6a2, Cox6b1, Cox7a1, Cox8b,
Cpt1b, Cpt2, Creg1, Crip2, Csrp3, Ctdsp1, Scp2, Ctsb, Cyc1, Dbi, Dbp, Decr1, Des, Dgat2, Dlat, Dnajc15, Dsp, Dynll2, Dynlrb1, Ech1, Eci1, Eci2, Eno3, Ephx2, Esrra,
Etfb, Etfdh, Fabp3, Fah, Fblim1, Fbp2, Fbxo32, Fitm1, Fxyd1, Fyco1, Gatd3a, Ghitm, Glrx5, Cycs, Gm10269, Gm12191, Gm8225, Gmnn, Gpam, Gpx4, Grpel1, Gsta4, Gstk1, Gsto1, Hadh,
Hadha, Hadhb, Higd2a, Hint2, Hjv, Hk2, Hopx, Hrc, Hsdl2, Hspb6, Hspb7, Hspb8, Hspd1, Hspe1, Ifitm3, Iigp1, Il15, Inpp5a, Ipo13, Irs1, Isca1, Isca2, Itgb1bp2, Lamtor1, Larp4b,
Lbh, Lclat1, Lgals1, Lmod3, LOC100503721, LOC100505088, Lpl, Lrrc2, Lrtm1, Ly6a, Map1lc3a, Mb, Mdh2, Mfge8, Mfhas1, Mif, Mknk2, Mlf2, Mmachc, Mov10l1, Mpc2, Pfn2, Mpi, Mrpl16, Mrpl23,
Mrpl30, Mrpl55, Mrps21, Mrps34, Mtfp1, Mybpc3, Myl12a, Myl3, Myom1, Myot, Myoz2, Ndufa1, Ndufa10, Ndufa12, Ndufa13, Ndufa5, Ndufa6, Ndufa8, Ndufab1, Ndufb10, Ndufb11, Ndufb3, Ndufb6, Ndufb7, Ndufb8,
Ndufb9, Ndufs2, Ndufs3, Ndufs5, Ndufs6, Ndufs8, Ndufv2, Ndufv3, Neat1, Nme2, Nop10, Nrp1, Ogdh, Pacsin2, Park7, Pdha1, Pdk4, Pebp1, Pfkm, Pgap4, Phb2, Pkia, Plbd1, Plin2, Plin5,
Pmpcb, Polr2l, Popdc2, Ppbp, Prdx5, Prune2, Prxl2b, Psmb2, Psmb5, Psmb7, Psme1, Psme4, Pttg1, Pxmp2, Tns1, Pygm, Rangrf, Rap1gap2, Rcan2, Rhoq, Romo1, Rpl13, Rpl13a, Rpl22l1, Rpl38,
Rpl3l, Rplp0, Rps13, Rps17, Rps2, Rps27a, Rps29, Rrad, Ryr2, Saraf, Scn5a, Sdhaf4, Sgca, Slc12a7, Slc25a20, Slc25a3, Slc25a34, Slc47a1, Sod2, Srsf5, Suclg1, Tacc2, Taldo1, Tcap, Tesc,
Tfrc, Timm23, Timm44, Tm9sf2, Tma7, Tmem126a, Tmem147, Tmem38a, Tnnc1, Tomm5, Trim54, Trip10, Trp53inp2, Tuba4a, Tuba8, Txn2, Txnip, Ubc, Ucp3, Uqcr11, Uqcrb, Uqcrc1, Uqcrc2, Vdac2, Vldlr

Gene set: ESRRA Deficiency mouse GSE7196 sample 673
Study: GSE7196
